# 14d CHL

Organism: Rattus norvegicus
Source: Enrichr library TG GATES 2020
Set type: genes differentially expressed in rat or human cells and tissues after a compound
Resource: https://toxico.nibiohn.go.jp/english/

Genes (67):
Actr2-ps1, Atosa, Atp5if1, Bbs2, Bcl2l11, Bhlhe40, Btg2, Ca3, Cd300c2, Chka, Ckap4, Cmtm8, Cox5a, Creg1, Csad, Dcp2, Dedd, Dyrk2, Elavl1, Emg1, Etfbkmt, Fmo5, Foxa3, Gkap1, Gpt2,
Gpx2, Id4, Igf2bp3, Itgae, LOC100912622, LOC102556325, Lox, Lrrn4, Lss, Marcks, Mbp, Miox, Mlc1, Myo7b, Nceh1, Palm2akap2, Pfkl, Pggt1b, Prkaca, R3hdm2, Resp18, Rtn4, Sema6a, Sirt3, Slbp,
Slc13a2, Slc16a6, Slc22a5, Slc25a15, Slc6a6, Socs2, Spink1, Sqor, Ssr3, Timm44, Tnrc6b, Trib1, Ubash3a, Ugt2b1, Usp2, Wtap, Zbtb7a
